# CPC012 MCF7 24H-BRD-K11362964-10.0

Organism: Homo sapiens
Source: Enrichr library LINCS L1000 Chem Pert
Set type: genes differentially expressed after treatment with a drug or compound
Resource: https://clue.io/

Up-regulated or higher (61):
AASS, ABCF2, ABI2, ADRA1A, AKR7A3, APOA1, ARF6, ARHGEF10, ARSD, ATP6V0A1, ATP6V0C, ATRAID, BAZ2A, BIRC3, BIRC5, CAPN10, CCDC170, CCND2, CDC42, CEP57, CEP76, CHD8, COL4A3, CYP2A7P1, CYP2R1,
DKFZP434C153, EIF4E, GCAT, IFRD1, IL16, IQCC, KCNF1, LINC00574, LMO4, LOC145678, LOX, MPP3, NPR2, NRXN2, OGFOD1, ORC1, OTOF, OXCT1, P2RY2, PLCE1, PPP2R5D, PTBP2, RABGAP1, RBCK1, RBPMS,
RENBP, SIKE1, SNTB2, SPDL1, TNF, TPI1, TRAPPC2, UMPS, UTP25, VIPAS39, ZNF443

Down-regulated or lower (100):
- B3GALT1 (beta-1,3-galactosyltransferase 1)
- EXOSC1 (exosome component 1)
- MYL9 (myosin light chain 9)
- DNAH17 (dynein axonemal heavy chain 17)
- FLJ42627 (uncharacterized LOC645644)
- CNOT4 (CCR4-NOT transcription complex subunit 4)
- CAT (catalase)
- LRRC41 (leucine rich repeat containing 41)
- ACTB (actin beta)
- CCL5 (C-C motif chemokine ligand 5)
- PKLR (pyruvate kinase L/R)
- GAR1 (GAR1 ribonucleoprotein)
- MNAT1 (MNAT1 component of CDK activating kinase)
- EHMT1 (euchromatic histone lysine methyltransferase 1)
- NALF2 (NALCN channel auxiliary factor 2)
- ASH1L (ASH1 like histone lysine methyltransferase)
- RAB27A (RAB27A, member RAS oncogene family)
- CDKN1A (cyclin dependent kinase inhibitor 1A)
- APOD (apolipoprotein D)
- ATP2C1 (ATPase secretory pathway Ca2+ transporting 1)
- CASKIN2 (CASK interacting protein 2)
- NRF1 (nuclear respiratory factor 1)
- MTCL1 (microtubule crosslinking factor 1)
- CLEC16A (C-type lectin domain containing 16A)
- CALM1 (calmodulin 1)
- ALDOC (aldolase, fructose-bisphosphate C)
- ATP2A3 (ATPase sarcoplasmic/endoplasmic reticulum Ca2+ transporting 3)
- IQGAP1 (IQ motif containing GTPase activating protein 1)
- CLEC5A (C-type lectin domain containing 5A)
- CDK14 (cyclin dependent kinase 14)
- EEF1D (eukaryotic translation elongation factor 1 delta)
- CD3G (CD3 gamma subunit of T-cell receptor complex)
- GRN (granulin precursor)
- TPD52L2 (TPD52 like 2)
- RAI14 (retinoic acid induced 14)
- FLAD1 (flavin adenine dinucleotide synthetase 1)
- TBP (TATA-box binding protein)
- RBM15B (RNA binding motif protein 15B)
- FBRS (fibrosin)
- GNPAT (glyceronephosphate O-acyltransferase)
- GPD2 (glycerol-3-phosphate dehydrogenase 2)
- DHX9 (DExH-box helicase 9)
- AGBL2 (AGBL carboxypeptidase 2)
- TOPBP1 (DNA topoisomerase II binding protein 1)
- ADSL (adenylosuccinate lyase)
- TIMELESS (timeless circadian regulator)
- ZNF862 (zinc finger protein 862)
- DUSP3 (dual specificity phosphatase 3)
- GREM2 (gremlin 2, DAN family BMP antagonist)
- CHCHD7 (coiled-coil-helix-coiled-coil-helix domain containing 7)
- FOXA2 (forkhead box A2)
- FKBPL (FKBP prolyl isomerase like)
- ZNF451 (zinc finger protein 451)
- DECR1 (2,4-dienoyl-CoA reductase 1)
- KAT6A (lysine acetyltransferase 6A)
- KIF14 (kinesin family member 14)
- FLT1 (fms related receptor tyrosine kinase 1)
- CDK4 (cyclin dependent kinase 4)
- ALDH3B1 (aldehyde dehydrogenase 3 family member B1)
- IGFBP2 (insulin like growth factor binding protein 2)
- CNTLN (centlein)
- ARID5B (AT-rich interaction domain 5B)
- CDC14B (cell division cycle 14B)
- DVL2 (dishevelled segment polarity protein 2)
- HDGFL3 (HDGF like 3)
- NNT (nicotinamide nucleotide transhydrogenase)
- RHOV (ras homolog family member V)
- RAB3A (RAB3A, member RAS oncogene family)
- LSR (lipolysis stimulated lipoprotein receptor)
- BHMT2 (betaine--homocysteine S-methyltransferase 2)
- ARRB2 (arrestin beta 2)
- RALA (RAS like proto-oncogene A)
- BLK (BLK proto-oncogene, Src family tyrosine kinase)
- ARHGAP35 (Rho GTPase activating protein 35)
- TMEM230 (transmembrane protein 230)
- SQOR (sulfide quinone oxidoreductase)
- FLNA (filamin A)
- SOX11 (SRY-box transcription factor 11)
- PIP4K2B (phosphatidylinositol-5-phosphate 4-kinase type 2 beta)
- IL1A (interleukin 1 alpha)
- PGRMC1 (progesterone receptor membrane component 1)
- SYPL1 (synaptophysin like 1)
- CCDC15 (coiled-coil domain containing 15)
- ZNF586 (zinc finger protein 586)
- TNIP1 (TNFAIP3 interacting protein 1)
- CES3 (carboxylesterase 3)
- BRCA2 (BRCA2 DNA repair associated)
- HTATSF1 (HIV-1 Tat specific factor 1)
- ADRB2 (adrenoceptor beta 2)
- DUSP10 (dual specificity phosphatase 10)
- PGGHG (protein-glucosylgalactosylhydroxylysine glucosidase)
- ASMT (acetylserotonin O-methyltransferase)
- CSGALNACT2 (chondroitin sulfate N-acetylgalactosaminyltransferase 2)
- ASGR2 (asialoglycoprotein receptor 2)
- AGK (acylglycerol kinase)
- CALCRL (calcitonin receptor like receptor)
- APOC4 (apolipoprotein C4)
- TM9SF3 (transmembrane 9 superfamily member 3)
- BMP3 (bone morphogenetic protein 3)
- CALR (calreticulin)
